CPC006 SW620 6H-BRD-K68548958-20.0
Homo sapiens, Enrichr library LINCS L1000 Chem Pert

Set type: genes differentially expressed after treatment with a drug or compound
Resource: https://clue.io/

Up-regulated or higher (169):
BSPRY, FOXJ2, B3GNT1, ADD3, EP300, GRID2, FGF5, CGGBP1, APOE, ATP6V0A1, COPS8, NABP1, AURKA, EPHB1, HEMK1, ANKRD12, CCR3, CEP68, RFC2, DNAI2, ALDOB, APPBP2, CST8, GINS2, CNGB3,
AP1M2, ATRAID, CHD8, DDX19A, EMG1, SMARCD2, HBB, CLDN18, FAM149B1, C5, AMZ2, CDH3, PPAN, HNRNPA3, EI24, EPOR, FOXC2, MELK, ANK1, ADH5, PMM2, DHFR, PCCB, HNRNPDL, BTN3A3,
AKAP9, ARL3, ODR4, UBE2C, CRIM1, RNF167, COPZ1, PPP3CC, NOP16, FNBP1, MPC2, DDR2, CLU, CDADC1, PKP3, POLG2, CISD1, ANXA2P2, ICOS, ADRA2A, MNAT1, FABP5, ZNF586, CAPRIN1, ATP2B3,
AQP1, JPT2, GK2, FAM131B, HSP90B1, SPACA9, MIA2, CAPZA2, EDEM3, AP2S1, ARHGEF17, APEH, CRELD2, GHITM, FBXL12, UBE3B, SYNGR3, ERLIN1, EDA, CD44, ATP6V0E1, CACNA1G, ATG4B, GYS1, CDHR1,
COQ8A, COPZ2, STIMATE, CYLD, B9D2, SH3BP5, VWA7, ASIC2, GNA11, DDX31, PTK2B, JUN, RNH1, SMC1A, TCERG1, ATP2B1, POLE2, GBP2, DPYSL3, AMT, CD8B, BCLAF1, BTK, CD81, ANXA2P1,
ARHGAP12, REEP5, CLN3, BHLHE40, P4HA2, BRIX1, ANGPT2, AAMDC, CNOT8, AKAP8L, CCR9, ACTG1, CHD1L, ARHGEF3, GAPDH, UTP14A, HNF4G, ADRA2B, ARPC2, CDC40, SLC27A3, NREP, DBH, ABR, CCL25,
ASRGL1, ADAM17, ANKMY1, KLHL21, WWC2, AASS, ALDH9A1, PHGDH, DVL1, CTBP1, DOCK6, ERAP1, LAP3, BTBD3, TMCO1, ANKRA2, DICER1, RITA1, RAI14

Down-regulated or lower (65):
- ACOT7 (acyl-CoA thioesterase 7)
- ADCK2 (aarF domain containing kinase 2)
- ADK (adenosine kinase)
- AHR (aryl hydrocarbon receptor)
- APAF1 (apoptotic peptidase activating factor 1)
- AXIN1 (axin 1)
- BCAR3 (BCAR3 adaptor protein, NSP family member)
- BCL2L13 (BCL2 like 13)
- BCL6 (BCL6 transcription repressor)
- BLTP2 (bridge-like lipid transfer protein family member 2)
- CCDC40 (coiled-coil domain 40 molecular ruler complex subunit)
- CD24 (CD24 molecule)
- CDK16 (cyclin dependent kinase 16)
- CEP43 (centrosomal protein 43)
- CLIC3 (CLIC family member 3)
- CLINT1 (clathrin interactor 1)
- CNTNAP1 (contactin associated protein 1)
- COPB2 (coat protein complex I subunit beta 2)
- CTTN (cortactin)
- CYP1A1 (cytochrome P450 family 1 subfamily A member 1)
- DCAF8 (DDB1 and CUL4 associated factor 8)
- DCTN1 (dynactin subunit 1)
- DEGS1 (delta 4-desaturase, sphingolipid 1)
- DLK2 (delta like non-canonical Notch ligand 2)
- EGFR (epidermal growth factor receptor)
- EIF1 (eukaryotic translation initiation factor 1)
- ELMO1 (engulfment and cell motility 1)
- EPRS1 (glutamyl-prolyl-tRNA synthetase 1)
- ERG28 (ergosterol biosynthesis 28 homolog)
- FBN1 (fibrillin 1)
- FHL2 (four and a half LIM domains 2)
- FKBP4 (FKBP prolyl isomerase 4)
- FN3K (fructosamine 3 kinase)
- FPGT (fucose-1-phosphate guanylyltransferase)
- GM2A (ganglioside GM2 activator)
- GRB10 (growth factor receptor bound protein 10)
- GZMK (granzyme K)
- H2AC8 (H2A clustered histone 8)
- HAP1 (huntingtin associated protein 1)
- IL16 (interleukin 16)
- INAVA (innate immunity activator)
- IREB2 (iron responsive element binding protein 2)
- ITCH (itchy E3 ubiquitin protein ligase)
- JMJD6 (jumonji domain containing 6, arginine demethylase and lysine hydroxylase)
- L1CAM (L1 cell adhesion molecule)
- MCOLN1 (mucolipin TRP cation channel 1)
- NENF (neudesin neurotrophic factor)
- NOSIP (nitric oxide synthase interacting protein)
- NR2E3 (nuclear receptor subfamily 2 group E member 3)
- NR3C1 (nuclear receptor subfamily 3 group C member 1)
- NR3C2 (nuclear receptor subfamily 3 group C member 2)
- NRF1 (nuclear respiratory factor 1)
- OGDH (oxoglutarate dehydrogenase)
- PPP1R15A (protein phosphatase 1 regulatory subunit 15A)
- PPP1R16B (protein phosphatase 1 regulatory subunit 16B)
- PSME2 (proteasome activator subunit 2)
- PSMG1 (proteasome assembly chaperone 1)
- PVR (PVR cell adhesion molecule)
- RADX (RPA1 related single stranded DNA binding protein, X-linked)
- SCARB1 (scavenger receptor class B member 1)
- SPAG7 (sperm associated antigen 7)
- STAT5B (signal transducer and activator of transcription 5B)
- SYNRG (synergin gamma)
- TAF6 (TATA-box binding protein associated factor 6)
- TSPAN4 (tetraspanin 4)
